# GBX1

Organism: Homo sapiens
Source: CM4AI KOLF21J CRISPRi Gene Perturbation Atlas, Harmonizome

Up-regulated genes (239):
AASS, ABCA10, ABCA2, ACKR1, AHSG, AK7, ALAS2, ALG10B, ALKAL1, ANKRD34A, ANXA11, APOL6, ARHGEF39, ARMS2, ATP1A4, B3GNT8, BARHL1, BOD1L2, C10orf71, C11orf16, C16orf78, C2orf66, C3orf22, C5orf46, C6,
C7orf57, C9orf57, CALHM5, CAMKV, CAPN3, CASP5, CASTOR2, CCM2, CCNE2, CD276, CD2BP2, CD5, CD68, CDK4, CETN1, CETP, CFP, CGA, CGB7, CHRNG, CLDN16, CLEC1A, CLEC20A, CLEC4E, CLSTN1,
CMTM2, CMTM5, CNGB1, CNTF, CPHXL2, CSNK1A1, CYBB, CYP2C19, CYP51A1, DAND5, DAO, DDX53, DENND6B, DMP1, DMRTC1B, DRC5, DUSP10, DYNLT2, DYTN, EFCC1, EFHD1, EID1, EMC8, ENO1, ENTPD8,
ERVFRD-1, EXOC3L4, F7, FAM89A, FBXO2, FCRLB, FGF6, FGGY, FIBIN, FOXS1, FPR1, GAGE2A, GATA5, GFI1B, GFM1, GJB5, GMFG, GMPR, GNS, GPR17, GPR85, GRIN1, GRXCR2, GSK3B, GSTT4,
GTF2I, GYPB, H2AC1, H4C14, H4C15, HABP2, HAUS6, HMGCS2, HSBP1L1, IGFBP4, IKZF3, IL6, INHBA, INPP4A, IRF8, ISG20L2, ISL2, ITM2B, KCNA6, KCNA7, KCNJ15, KCNJ16, KIAA2013, KIF5B, KLHL29,
KRT15, KRT23, LDHC, LIPK, LMX1B, LOC128125816, LORICRIN, LRRC73, LTA, LUC7L, LURAP1L, LY6L, LYVE1, MAD2L2, MAG, MANEA, MC5R, MEGF6, METTL13, MIOX, MRPS31, MYF6, MYH6, MZB1, NACAD,
NBPF4, NFAM1, NFKB1, NINL, NIP7, NLRP6, NMUR1, NPHS1, NPIPA3, NPM1, NR4A3, NUP107, OPTN, OR10A6, OR11A1, OTUD6A, PCDHGB5, PCOLCE2, PGAP6, PLG, PNMA6A, POF1B, PPP1R14C, PRG4, PRR20G,
PRSS33, PTGS1, PVRIG, PWWP2A, QRFP, RAET1E, RAPH1, RFX6, RGPD4, RGS11, RNF208, ROBO4, RPRD1A, SERPINB8, SFTA2, SGCA, SH3YL1, SLC17A2, SLC28A2, SLC6A1, SMC4, SMLR1, SMU1, SPATA22, ST3GAL1,
STPG3, STX5, SYCP2, TAL2, TARM1, TBC1D26, TDRD10, TEX35, TF, THTPA, TIFAB, TIMD4, TIPE2, TLX1, TMEM219, TMPRSS11F, TMX4, TPBGL, TRIM11, TRIM31, TRIM72, TSC22D2, TSSK6, TTC24, TYRP1,
UBE2NL, UBE2V1, VWA3B, WNT16, WNT2, XCL1, ZAP70, ZIM2, ZNF264, ZNF358, ZNF492, ZNF503, ZNF560, ZNF892
